Set: 4-Nonylphenol-200 mg/kg in Corn Oil-Rat-Liver-3d
Species: Rattus norvegicus
Database: Enrichr library DrugMatrix
Set type: genes differentially expressed in rat or human cells and tissues after a compound
Resource: https://ntp.niehs.nih.gov/drugmatrix/

Up-regulated or higher (310):
Aadat Abat Abcc3 Acaa1b Acly Acox2 Acsl4 Acss2 Adi1 Adm Adora3 Aifm1 Akr1a1 Akr1c14 Akr7a3 Aldh3a2 Aox1 Apoa2 Apoc1 Apoo Arl1 Atp5f1a Atp5f1c Atp5f1d Atp5mf
Atp5pb Atp6v1c1 Azgp1 Babam2 Bcap31 Bola3 Bsn Bst1 C1galt1c1 C1h11orf98 C4bpa C4bpb C5l1 C9 Ca5a Cabs1 Calm2 Canx Ccdc28a Ccdc92 Ccs Cd1d1 Cdh17 Cebpa Ces1e
CES5 Cfi Chchd3 Chka Clpx Cltc Clu Cmbl Cmc1 Comt Comtd1 Cops9 Coq3 Coq5 Cox10 Cox7b Cpq Cpt1a Cpt2 Creld2 Cstb Ctsh Cyb5b Cyp2a2 Cyp2c6
Cyp2j3 Cyp3a23-3a1 Cyp51 Cyp7a1 Ddc Decr1 Depp1 Dnajc3 Dnpep Dpp4 Dusp11 Dusp7 Ebpl Eef2 Eif3h Enpp3 Ephx1 Esd Fabp1 Fabp2 Fads1 Fam111a Fam162a Fbln5 Fkbp11
Fkbp1a Flt1 Fmo3 Fndc3a Foxa1 Ftcd Fth1 Fxyd2 Gabarap Gadd45a Gc Gck Gda Glod4 Gmppa Gphra Grpel1 Gsr Gsta2 Gstm1 Gsta3 Gstp1 Gstt3 Gtf2h5 Hadh Hadhb
Hao2 Havcr1 Hebp1 Hhex Hibadh Higd2a Hmga2 Hmgcr Hmgcs1 Hmox1 Hnrnpm Hprt1 Hsd17b12 HSD3B Hspa5 Hspe1 Hypk Ibsp Idi1 Immt Isca2 Isyna1 Itih4 Kdelr1 Kgd4
Klkb1 Kmo Lurap1l Lyplal1 Map2k5 Mccc1 Me1 Mgmt Mif Mrpl16 Mrpl18 Mrpl41 Mrpl50 Mrpl53 Mrps14 Mrps27 Mrps28 Mrps35 Mrps7 Msmo1 Mtarc1 Mtss1 Mtx2 Mvd Naxd
Ndst2 Nedd8 Nipsnap1 Nit2 Nlgn2 Nme1 Nme2 Npy2r Nqo1 Nr1h3 Nsdhl Nudt4 Nudt7 Orm1 Os9 P4hb Pabir1 Pah Park7 Pbld1 Pcca Pccb Pdcd6 Pdcd6ip Pdia3
Pebp1 Pfkfb1 Pgam1 Pgcka1 Pgrmc1 Pgrmc2 Plin3 Plpp5 Pmvk Pnpla2 Pold4 Polg2 Pon2 Ppcs Prdx1 Prim2 Psma4 Psmb4 Ptgr1 Pxmp2 Rab5if Rack1 Rbbp7 Rbis Rdh11
Reep6 Retreg1 RGD1564906 RGD1565157 Rida Rnaset2 Rnf128 Rnf130 Rnf5 Rnf7 Rpl29 Rpl32 Rps11 Rps17 Rps19 Rps20 Rps5 Rps6 Rpsa Sc5d Scamp1 Sccpdh Sdf4 Selenbp1 Selenof
Selenop Serp1 Serpina10 Serpina3c Serpina3n Skic8 Slc22a1 Slc22a18 Slc25a20 Slc27a2 Slc31a1 Slc37a4 Slc38a4 Slc9a1 Smim14 Snrnp25 Sod1 Sorbs2 Spcs3 Spp2 Srsf11 Ssr2 Ssr3 Sub1 Sult1b1
Sult1e1 Swi5 Tacr1 Tars1 Tbca Tceal8 Tfrc Timm8a1 Tmed10 Tmed2 Tmed9 Tmem14c Tmem205 Tmem254 Tmt1a Tprg1l Trap1 Trim5 Tspan31 Ttn Txn1 Ube2l6 Ugdh UGT1A6 Ugt2b15
Uqcrc2 Uqcrh Vcan Vmp1 Vtn Washc3 Xpo1 Yipf5 Zfand6

Down-regulated or lower (290):
Cp, Crot, Cnppd1, Ehhadh, Jun, Aldh6a1, Gnpnat1, Polr2i, Atp5po, Dnase1l3, Sult2a1, Use1, Ghdc, Txndc15, C1qb, Katnbl1, Nrep, Dhrs1, Echdc2, Akr1d1, Cyp2f4, Eif4g2, Slc22a7, Slc6a13, Banf1,
Lamtor2, Mrpl9, Rpl18, Rarres2, Cideb, Cyp17a1, Abca8a, Hectd1, Slco2b1, Fmo1, Abcb11, Sparc, Lypla2, Akap4, Lsr, Trir, Pigr, Nupr1, Tle5, Selenow, Trim28, Dlc1, Rps15, Retsat, Acox1,
Eif2s2, Acta2, C1qa, Farsb, Alad, G6pc1, Nit1, Atp6v0b, Pgap6, Upb1, Cyb5a, Acadl, Serping1, Asic3, Mal2, Nherf1, Ang, Rpl10, Lamp2, C1qbp, Pttg1ip, Hacl1, RGD1565889, Csrp1, Zfp36l1,
Hacd2, Pon1, Plau, Cth, Tubb4b, Exosc4, Puf60, Wbp2, Abi1, Thada, Grhpr, Cisd3, Ces1c, Hspa8, Glul, Rpl23, Coq9, Echs1, Cd14, Tsc22d1, Bzw1, Echdc1, Ppp1r3c, Psme2, Laptm4b,
Urod, Eci3, Mrpl15, Plg, Cib2, Stat2, Urah, Khk, Tpt1, Psmc2, Tnfsf12, Gnmt, C17h6orf62-ps1, Usp3, Lipc, Ctdsp1, RGD1309362, C1qc, Bckdhb, Rab11a, Lypla1, Baat, Fbp1, Hmgn1, Abcc6,
Fetub, Haao, Tcp1, Ndufb11, Tyrobp, Dio1, Prodh2, Cyp2e1, Dab2ip, Adh1c, C3, Tst, Mtch2, Reln, Sar1b, LOC100125365, Mat1a, Nr0b2, Asgr1, Mrps5, Fmo5, Pnp, Lamtor1, Kctd6, Jade1,
Ca3, Sdhb, Txnip, Lrp1, Mat2b, Cdo1, Dcxr, Tmem248, Apoe, Tln2, Arhgef19, Kynu, Itm2c, Icam1, Sert1, Hp, Pet100, Cpb2, Rbp1, Eln, Gbe1, Itih3, Pck1, Prkd3, Atp5mc3,
Fabp7, Igfbp3, Wdr83os, Oaf, Hal, Id3, Emc10, SULT1C1, Col18a1, Hrg, Gnb1, Shfl, Fgb, Bola1, Rpl10a, Mgst1, Mgat4b, Bkgd, Sephs2, Nsun2, Cisd1, Fcna, Serpind1, Crem, Nme3,
Tat, Plbd1, Nedd4, Cd74, Slc10a1, Arf5, Ywhag, C1h11orf58, Gjb1, Tmem256, Gclc, Atp5mc2, LOC685548, Manba, Eif5, Lcat, Slpi, Sars1, Csad, Ybx3, Insig2, Ephx2, Serpina3m, Gars1, F10,
Apoa5, Ccl6, Etfb, Prph, Tnfrsf9, Slc34a2, Cyp2c22, Mrfap1, Ldha, Cxcl12, Cyp2c11, Vegfa, Osgin1, Acadvl, Asgr2, Dpyd, Psmg1, Arap1, Adipor2, Acsl1, Tmed7, Cd302, Amacr, Rnf10, Slc25a25,
Sumo3, Stac3, Ugp2, Pts, Shmt2, Dgat2, Prelid1, Cul3, Smpd1, Ubqln1, A2m, Hnrnpk, Xpo7, Hspb3, Adamtsl4, Ldhal1, RT1-Da, Cela1, Serf2, Cyp4f6, Tmem176a, Apoa1, Pecr, Pemt, Cyp1a2,
Cdv3l1, H1f0, Srd5a1, Cyp3a18, Pitpnb, Clec4f, G0s2, Notch2, Tagln2, Rnase4, Gamt, Tsku, Rpl39, Apcs, Myd88
